Organism: Homo sapiens
Source: Enrichr library LINCS L1000 Chem Pert
Set type: genes differentially expressed after treatment with a drug or compound
Resource: https://clue.io/

Up-regulated or higher (41):
ABI2, ADAMTS2, ALDOB, ANP32A, ARHGAP35, ATG12, ATXN7L1, AZI2, BEX4, BNC2, C9, CCDC81, CCL5, CD164, CD84, CMPK1, CPNE3, CRB1, CROCC, CXCR1, CYB5B, CYP2A7, DDX19A, DNAH3, ESRRA,
ETHE1, EVA1B, GATA3, GPAA1, GREM2, GYS1, IKBKB, KYAT3, LDHC, LRPAP1, NALF2, NUBP2, SLC25A46, UTP25, VIPAS39, VPS26C

Down-regulated or lower (51):
- ACLY (ATP citrate lyase)
- ATG9A (autophagy related 9A)
- ATP5F1D (ATP synthase F1 subunit delta)
- CAB39 (calcium binding protein 39)
- CALU (calumenin)
- CASP1 (caspase 1)
- CAT (catalase)
- COL16A1 (collagen type XVI alpha 1 chain)
- COPZ1 (coat protein complex I subunit zeta 1)
- DLEC1 (DLEC1 cilia and flagella associated protein)
- EIF5A (eukaryotic translation initiation factor 5A)
- H2BC8 (H2B clustered histone 8)
- HSPG2 (heparan sulfate proteoglycan 2)
- HYOU1 (hypoxia up-regulated 1)
- ICA1 (islet cell autoantigen 1)
- ID3 (inhibitor of DNA binding 3)
- IER3IP1 (immediate early response 3 interacting protein 1)
- IGFALS (insulin like growth factor binding protein acid labile subunit)
- IKBKE (inhibitor of nuclear factor kappa B kinase subunit epsilon)
- IL22RA1 (interleukin 22 receptor subunit alpha 1)
- IMPDH1 (inosine monophosphate dehydrogenase 1)
- INPP5D (inositol polyphosphate-5-phosphatase D)
- ITGA5 (integrin subunit alpha 5)
- ITGA6 (integrin subunit alpha 6)
- ITPR1 (inositol 1,4,5-trisphosphate receptor type 1)
- KCNA3 (potassium voltage-gated channel subfamily A member 3)
- KCNMA1 (potassium calcium-activated channel subfamily M alpha 1)
- KDM4A (lysine demethylase 4A)
- KIF15 (kinesin family member 15)
- KRT19P2 (keratin 19 pseudogene 2)
- LAMP2 (lysosome associated membrane protein 2)
- LSM14A (LSM14A mRNA processing body assembly factor)
- MSX1 (msh homeobox 1)
- NAV2 (neuron navigator 2)
- NOX4 (NADPH oxidase 4)
- NPHS1 (NPHS1 adhesion molecule, nephrin)
- NPM1 (nucleophosmin 1)
- NPM3 (nucleophosmin/nucleoplasmin 3)
- OR2W1 (olfactory receptor family 2 subfamily W member 1)
- PDE4DIP (phosphodiesterase 4D interacting protein)
- PPFIBP2 (PPFIB scaffold protein 2)
- PPIA (peptidylprolyl isomerase A)
- PRKCI (protein kinase C iota)
- RENBP (renin binding protein)
- SIRT3 (sirtuin 3)
- TAFAZZIN (tafazzin, phospholipid-lysophospholipid transacylase)
- TGFBR2 (transforming growth factor beta receptor 2)
- TM9SF2 (transmembrane 9 superfamily member 2)
- VEGFA (vascular endothelial growth factor A)
- ZNF33B (zinc finger protein 33B)
- ZNF79 (zinc finger protein 79)

Gene list: CPC013 VCAP 24H-t6094031-10.0
